3hr caffeine
Rattus norvegicus, Enrichr library TG GATES 2020

Set type: genes differentially expressed in rat or human cells and tissues after a compound
Resource: https://toxico.nibiohn.go.jp/english/

Genes (353):
Abcb1a, Ablim3, Acer2, Acsm2, Acvr1, Adamts5, Adap2, Adgrf5, Adgrl2, Adipor2, Ahctf1, Aimp1, Akr7a3, ALDR5, AMD2, Ammecr1l, Amot, Ankrd33b, Anks4b, Por, Arhgef19, Arl11, Arl4a, Asl, Atp1b1,
Atxn1l, Aurkb, B4galnt1, Baiap2, Baiap2l1, Bckdhb, Bcl2l11, Bcl3, Birc2, Bmp4, Btg2, C11h21orf91, C5h1orf210, C5l1, Card10, Ccdc6, Ccn2, Ccna2, Ccnb1, Ccnb2, Cdc20, Cdc23, Cdca3, Cdkl5, Cdkn3,
Cela1, Cemip2, Cep70, Cgn, Chd1l, Chd7, Chka, Chmp1b, Cish, Cks2, Cldn25, Clec1b, Col1a1, Coq10a, Coq10b, Cpt1a, Crebrf, Crem, Csnk1d, Cttnbp2nl, Cxcl12, Cyp17a1, Cyp4b1, Cyp7a1, Dcaf13,
Ddah1, Ddi2, Ddit3, Ddx52, Dedd, Depdc1, Dipk1c, Dipk2a, Dtx3l, Dusp1, Ect2, Edc3, Edem1, Efna5, Ehd3, Eif1a, Elapor1, Ell2, Epb41, Eps8, Eva1a, Fahd1, Fam117b, Fam13a, Fam222a,
Fbxo5, Fchsd2, Fkbp5, Flcn, Fmo2, Fmo5, Fnip1, Foxo1, Foxo3, Foxp1, Gadd45b, Gclm, GM28035, GM4961, Gnat3, Gne, Golim4, Got1, Gpr146, Gucy1b2, H6pd, Hdac2, Hddc2, Hdhd3, Hecw2,
Helz2, Herc3, Hes1, Hivep1, Hltf, Hmmr, Hnf1b, Hps6, Hrk, Hyls1, Id2, Id4, Ier2, Ifrd1, Igfbp1, Igtp, Il1r1, Il2rg, Il6r, Il6st, Inhba, Insig1, Ip6k2, Irf2bp2, Irgm2,
Isg20, Itga6, Itpr1, Ivns1abp, Kank2, Kcnh1, Kdm5c, Kdsr, Kif11, Kif20a, Kif20b, Kif21a, Kif22, Klf10, Klf11, Klf13, Klf15, Klf9, Krcc1, Krt10, Krt18, Cdk1, Lgals1, Lima1, Lin7a,
Lmo7, LOC100912449, LOC102546432, LOC102549203, LOC102555644, Lox, Lpin1, Lpin2, Ltbp4, Lurap1l, Lyst, Mad2l1, Mafb, Map2k6, Mbnl2, Mbp, Med13l, Meis1, Mfsd2a, Mical2, Mid1ip1, Mki67, Mmd2, Mt2, Mtmr7,
Mtss1, Myc, Myorg, N4bp2l1, Nampt, Nav2, Nckap1l, Nectin2, Nfe2l2, Nfkbiz, Nnmt, Nol8, Nr1i2, Nr5a2, Nrbp2, Nrep, Nuf2, Nupr1, Nusap1, Onecut1, Onecut2, Osgin1, Palmd, Parp9, Pclaf,
Pdgfrb, Per1, Pfkfb3, Phlda3, Phldb2, Pigu, Pilra, Pkdcc, Pla2g12a, Pld1, Polg2, Ppara, Ppargc1a, Ppargc1b, Ppcs, Ppm1l, Ppp1r12a, Ppp4r2, Pptc7, Prc1, Prkab1, Prodh1, Proser2, Prune2, Ptpdc1,
Pttg1, Pttg1ip, Pvr, Pxmp4, R3hdm2, Rab30, Rapgef4, Rapgef5, Rarb, Rcan1, Rcsd1, Rell1, Retreg1, Rfc3, Rfc4, Rhof, Rnf144a, Rnf169, Rnf217, Rsrp1, Rtn4rl1, Rtp3, S1pr1, S1pr2, Sdad1,
Sdc4, Sds, Sec31a, Setd5, Sgf29, Sgsm2, Sh3bp5, Sh3pxd2b, Shld2, Siglecf, Slc10a2, Slc13a3, Slc16a10, Slc25a15, Slc25a29, Slc25a32, Slc25a33, Slc2a1, Slc35c2, Slc38a2, Slc38a3, Slc41a3, Slc49a4, Slc6a6, Slpi,
Snrnp48, Socs2, Sowahb, Sowahc, Spc24, Spc25, Sppl3, Spring1, Spsb1, Spsb4, Srsf4, Srsf5, Stac3, Stard13, Stat3, Stom, Svil, Sync, Syne1, Synpo, Tbc1d14, Tcf19, Tcf7l2, Tent5a, Thrsp,
Thumpd1, Tle1, Tmem204, Tmem38b, Tnk2, Top2a, Tp53i13, Trib1, TRIM30E-PS1, Trim36, Trim47, Trim59, Tsc22d3, Tspyl4, Txnip, Tyms, Ube2c, Ube2g2, Usp2, Wasl, Xbp1, Xiap, Zeb2, Zfp697, Zfp958l1,
ZMIZ1OS1, Zmym1, Zmynd8
